BRD-K07996107_-666_MCF7_6.0_h_10.0_um
Homo sapiens, Harmonizome dataset LINCS L1000 CMAP Signatures of Differentially Expressed Genes for Small Molecules

Set type: small molecule perturbation
Association: gene-small molecule associations by differential expression of gene following small molecule perturbation
Measurement: gene expression by L1000 assay

Increased expression (21):
- 1060P11.3
- CD58 (CD58 molecule)
- FOLR1 (folate receptor alpha)
- HBE1 (hemoglobin subunit epsilon 1)
- HLA-DQA1 (major histocompatibility complex, class II, DQ alpha 1)
- KRT15 (keratin 15)
- LGR5 (leucine rich repeat containing G protein-coupled receptor 5)
- MSLN (mesothelin)
- NCK1 (NCK adaptor protein 1)
- NT5E (5'-nucleotidase ecto)
- P3H2 (prolyl 3-hydroxylase 2)
- PLK2 (polo like kinase 2)
- PRAME (PRAME nuclear receptor transcriptional regulator)
- PRKCB (protein kinase C beta)
- PTS (6-pyruvoyltetrahydropterin synthase)
- RPP38 (ribonuclease P/MRP subunit p38)
- SERINC5 (serine incorporator 5)
- SLC25A14 (solute carrier family 25 member 14)
- TPD52L1 (TPD52 like 1)
- UBE2A (ubiquitin conjugating enzyme E2 A)
- USP6NL (USP6 N-terminal like)

Decreased expression (18):
- ACKR3 (atypical chemokine receptor 3)
- ASCL1 (achaete-scute family bHLH transcription factor 1)
- CD24 (CD24 molecule)
- DPYSL3 (dihydropyrimidinase like 3)
- ETS1 (ETS proto-oncogene 1, transcription factor)
- FABP4 (fatty acid binding protein 4)
- FHL1 (four and a half LIM domains 1)
- G0S2 (G0/G1 switch 2)
- GLUL (glutamate-ammonia ligase)
- INSM1 (INSM transcriptional repressor 1)
- JUN (Jun proto-oncogene, AP-1 transcription factor subunit)
- NFIB (nuclear factor I B)
- PBX1 (PBX homeobox 1)
- PHACTR2 (phosphatase and actin regulator 2)
- PLPBP (pyridoxal phosphate binding protein)
- S100P (S100 calcium binding protein P)
- TIMP4 (TIMP metallopeptidase inhibitor 4)
- TUBB2B (tubulin beta 2B class IIb)
